Gene set: CB-31-UO16_10uM (part 2 of 3)
Species: Homo sapiens
Database: Harmonizome dataset NIBR DRUG-seq U2OS MoA Box Gene Expression Profiles
Description: Dose=10uM, JTC-801 free base, OPRL1 gene inhibitor;OPRM1 gene inhibitor targeting OPRL1, OPRM1 (Novartis, 5311340)
Link: https://pubchem.ncbi.nlm.nih.gov/compound/5311340
Set type: drug perturbation
Association: gene-drug perturbation associations by differential expression of gene following drug perturbation
Measurement: gene expression by RNA-seq

Decreased expression, continued:
VPS35L, PELO, TOMM6, RBM4B, NQO2, PSMA5, VPS25, ENTPD4, WWC3, NOP2, USP5, NDST1, WASHC3, SFMBT1, EHD4, G3BP2, GPN1, CRADD, TRIM47, HPS6, MID1IP1, L1CAM, PKN3, FGF1, FNBP4,
INTS7, ACTG1, NECTIN4, TRPV4, CEP76, TXNDC11, NDUFC2-KCTD14, RNF169, EXOSC10, SLC6A4, PLCG1, EMP3, SHC1, B9D2, CASC3, PNMA6A, BEST1, HSPBP1, CZIB, AP2A1, MIEF2, ABHD15, FBXL15, DMAC1, HSPA14,
PDCD5, HS6ST1, DGKA, AGO3, TP53I11, RPS15, GPR162, CCDC174, MRPL54, SNAPC2, FBLIM1, TXNRD2, IDH2, DCAF11, ST6GALNAC6, THYN1, LSM2, NUDT2, DDX60L, BEND7, DPF2, DNAJC11, DCLRE1B, EFNA3, ENDOG,
IFT57, ERVK3-1, ROBO3, HDGFL3, IGF2R, UAP1L1, PAM16, MRPL30, BBC3, TUBGCP2, MPP3, TTC31, MAPK1, NELFE, ERN1, WIPF2, DDR1, WDR59, ABCF3, COQ6, TMEM184C, RHOT2, TXNL1, HILPDA, CHAF1B,
PTPN9, SMC5, CLIC1, VMA12, PSMC5, CDCA2, ZFYVE21, DHX36, LPIN2, AGPAT2, BET1L, ACOT8, LETMD1, IQSEC2, TRAPPC2L, JAM3, SDF2, TEDC2, POLL, VAMP1, PER1, HNRNPA1, ERC1, MUC1, PRPF40A,
APEX1, TUBA1A, TGM1, SAMD4B, IGSF9, PLCD1, DKK3, DNAJC8, MUC12, CLTCL1, BCL11A, SEMA4B, SLC25A28, TIMELESS, ZDHHC12, RRM2B, MMP9, GLI3, METTL2A, WTIP, TAB2, DNAAF5, EHD1, PALM, KDM1A,
ALOX5, PARP14, MFAP5, FBXO2, GMEB2, PHAX, FMC1-LUC7L2, CLIC4, PITPNA, NFIB, SLC25A15, PAWR, CPTP, SLC39A7, CDC45, RACGAP1, SFSWAP, RPS10-NUDT3, BZW1, CFLAR, EIF4G3, NAA40, KRT15, PCNP, SERPINB6,
RTL10, HNRNPC, TPR, ACAD9, SETX, SURF6, VAMP5, SMARCC2, KCNN4, COASY, GPSM1, TMEM120B, METTL17, SPACA6, PIH1D1, PPP4R3B, BCL2L11, DIDO1, TAPBP, SRSF4, NDUFAF3, PIGQ, TPRN, CNN1, COX8A,
GTF2H5, SAMD8, NHP2, COX7A2, RRAGC, ITPK1, LITAF, NRSN2, MAGEA3, PHC2, FAM50A, RUNX2, TWIST2, LMNA, SAP130, AP3S1, BRCA1, AP1M2, SPOUT1, FBXO5, ERC2, DNAJB6, SMCHD1, MAF1, CHCHD2,
RAB24, BACE2, ALDH3A2, PRKCA, OSGEP, DCAF5, CASK, EIF5AL1, ZBTB5, ARAF, NDRG1, PRKCZ, ALDH4A1, ELP2, CSRNP2, ZNF740, CHCHD1, ISCA1, NONO, CDR2L, RBIS, MRPS6, DNAJA3, UCK2, PTOV1,
TRIM26, NPRL2, LTBR, MYO19, ACTR2, SIPA1L1, JMJD8, C12orf75, TELO2, ST3GAL2, LGALS1, RNASET2, STARD3NL, CLCN6, SUPT6H, C16orf95, CHMP6, TRAF3, ITCH, IDI1, EPHB6, SDR42E1, ZCCHC3, SRPK1, HAUS5,
RYBP, UQCRB, NOL10, CYFIP1, TRIO, EXOSC5, PTPRJ, DDX42, SDF4, PCYT1A, PRDM11, SRSF2, DDX11, MAGEA1, SKA3, HSPA9, MRPL44, MICALL2, PPCS, POLR2A, ZSCAN2, PDLIM7, GDF9, HES6, SCRIB,
GTF3C4, ZNF404, TGFBR2, NF2, ZNF335, CDCA4, TOP2A, CWC25, POLDIP2, POLR2D, ATAD3A, GART, PDAP1, EPB41L5, RPS19, AP5S1, KMT2E, SHB, ZDHHC16, ACOX1, LYRM1, RAD54L, EZHIP, SSH1, MN1,
IRF2BPL, VRK3, NDUFV3, MOK, APBB2, CD40, DMAP1, TSC1, EXOSC6, GXYLT2, RNASEH2C, DYRK2, EFHD2, REEP3, SPECC1, OSBPL5, TTF1, MLLT6, CCNL2, CASP4, RTN4R, SELENOF, SLC2A11, PLK1, PTMA,
POFUT2, RBL1, FLOT1, ADH5, RIPK2, PABPC1, ATXN2L, ISCU, SMARCB1, NUDT1, MUL1, TMEM141, ECH1, WDR55, PAAF1, SS18L2, CCNG1, INPP4A, IGFBP7, TMEM101, SLC22A17, TFRC, MESD, ACTN4, IRF2BP2,
TUBGCP6, SLC25A1, DOCK6, MAPK1IP1L, CDC42EP4, DHRS4, BCAS4, ATP6V1F, HMOX1, DDX50, DYNC1I2, C1orf53, NUDT11, PIGV, UFD1, CDC42SE1, LIMS1, DGAT2, HSPA4, CLEC16A, USP1, TZMP1, ARHGAP11A, CHKA, CHCHD3,
PDLIM3, FBXW5, HLA-C, NTPCR, FJX1, PRDX4, DST, MED16, WEE1, UBLCP1, POLD4, BET1, SPTAN1, HACD2, NUP54, CKAP5, RPS6KB1, HMGA2, HIRIP3, INHBA, TINF2, CRYAB, ACOT7, CDYL2, KDSR,
SLC25A13, DAZAP1, BLOC1S1, RPS12, ILK, PPARA, PRPS1L1, KIAA1191, SPPL2A, SNX6, MAK16, SLC38A12, PELP1, AK2, CIAO2A, PSAT1, RLIM, ETV5, CKAP2L, RPP30, ALKBH1, B3GALNT2, ARMC1, NEDD9, TOP3B,
NECAB3, DAPK3, TWF1, GUF1, TRMT10C, BTN2A1, NAXD, DESI2, ETFB, IFT43, SMARCD3, CREM, FLCN, TRAF4, F2R, POLR1D, NAGLU, CD151, C1orf35, EIF5A2, PTGFRN, UHRF1, CARD16, PLA2G15, MNAT1,
LRRC28, IKBKG, UBALD1, TRIM25, ALDH7A1, RHPN1, MED11, SEH1L, PPM1A, CISD2, CIB1, KMT2B, ELAC1, TEF, CSTF2, GNG5, PLCD3, CORO7-PAM16, TK1, MAP4K4, DNAJC30, FAHD2B, SLX1B, KEAP1, FNDC4,
EIF1AD, P2RX4, SERPINE1, NCAPH, RTKN2, FKBP10, PLAU, TLNRD1, XAGE5, MAP1B, TP53, DDX27, NAPG, IMMP1L, ITGA7, CDC42BPB, MRPS23, ARHGEF10L, PCF11, COA6, PPHLN1, MAPK14, GALNT14, MEAF6, PRKAB1,
MXRA7, AK1, PLD3, SNX21, TRPM2, DCP2, STX2, MRPL55, KIF23, GTF3C1, LIAS, UBE2T, ABCC3, PCBD2, SELENOW, MTG2, C11orf71, HIF1AN, ATP11B, GNL3L, PLXNA3, WDR90, ZBED4, CUL1, ADGRB2,
TTLL12, POP5, NOL6, CYP26B1, SRPRB, RMDN1, KPNA1, RAB21, GRB2, FTSJ1, KRIT1, RAD21, SF3A1, FASTK, MRPS16, ZNF529, SUN2, DLGAP3, ACSL3, SMG9, RAMACL, CDKAL1, EFNA4, ATP5F1C, CRYBG2,
FYRD1, FBRSL1, XAGE1A, POMT2, ANAPC1, MYBL2, LOC112694756, RPRD1B, DNAJC9, GOLGA2, RPL10L, SLC6A9, RANBP9, STK38, NR3C1, HSPG2, HMG20B, PAIP2, COA3, SCARA3, DPEP2, FAM219A, TMEM98, KLHL5, TUBGCP4,
CLIC3, VPS18, ZWILCH, MISP, PTK2, PCNX4, DUSP9, PEX39, PATL1, GRPEL1, DNAJC1, SYNGAP1, NPC1, CADM3, SNX22, TAOK2, LIMCH1, IGBP1, SDHB, DELE1, SMTN, RABGAP1, LGALS8, DENND1A, DNAJC25-GNG10,
ARF5, MKKS, PTGES3, MAPK11, EIF4ENIF1, TBCD, B4GALT5, DNASE2, ASDURF, PKP2, THEM6, UTP3, USP25, MCM3AP, ANP32E, ZNF703, KCTD17, CHD4, PSMA1, HEBP2, SPAG5, ENC1, API5, CDC23, KPNB1,
ZBTB42, PTP4A3, EPHX1, UBB, B4GALNT1, HMGB3, TMEM132A, SNTB2, HAUS8, KAT8, UBE2R2, GINM1, MACF1, CCDC93, PRDX3, TSPYL5, SAYSD1, CTDSPL2, SLC19A1, CENPU, SUPT4H1, FAAP24, PRPF4, PSME3, WDR4,
EMC7, KIF20B, NDUFA3, ZC3H7B, DNAJB2, SNU13, TMEM184A, PSPC1, FAM193A, GCLM, PPP4R2, RNF103-CHMP3, PLPBP, DNAJC14, NCAPD2, MON1B, TTC5, TAB1, ARPC3, TTC3, LRWD1, GTF3C3, PARP3, INTS10, SNF8,
CITED2, RNF115, XTBD1, MTREX, GABRB3, SF3B2, TFIP11, ELF4, CAMK2N1, NEK2, COMMD4, TMEM219, CPOX, GNG12, RNF5, MCUB, MEPCE, KIF18B, KCNMB4, RMP64, SRP54, TSHZ3, GALE, RGMB, IPO4,
KCNAB2, UBAP2L, GTF2B, KIF2A, GPSM2, CEP104, RPL27A, KAT2A, QSOX2, ACTR5, ELOVL6, AIMP1, INTS4, MIS18A, NCF2, MAGOHB, MCM7, SS18L1, PLAGL2, CHCHD4, EIF4G1, AAMDC, FBN2, DSTN, PIAS3,
NAP1L4, CHKB, NPC2, GALNT17, SAE1, ACOT4, BEX2, SNX11, HSPB1, UAP1, MAP1LC3B, ATP5MF, KANK1, SNRNP200, AURKAIP1, TUBB6, SMPDL3B, YIPF6, PIP4K2B, FAM185A, SLC29A2, SFPQ, POLR1B, PKN2, TM2D3,
MRM3, RECQL5, CLIP3, ADD3, WDR76, UBE2V1, TMEM185B, GRB10, LIN52, CHST10, ARL8B, DOHH, KRI1, PARVA, XRN2, AP1S2, C8orf82, SPSB2, BIK, HIRA, CA12, ZNF331, MED9, HSDL1, SNW1,
RNF126, PFDN4, RAP1GDS1, JAGN1, HOXC6, GATA4, HERC1, HIP1R, MTHFSD, DCBLD2, GOLGA4, D2HGDH, IPPK, SLC1A5, KTI12, TSC2, REST, MZT2A, CHURC1, COL18A1, SDC2, SYNPO, FBXO7, FUZ, MPZL1,
TXNDC12, EZH2, TOR4A, TFAM, CDH13, FAM47E-STBD1, KRT80, RHNO1, TLCD5, TMED3, WDR3, INO80B, VPS33B, SZRD1, SPTLC1, DDX39A, APLP2, BAZ1B, C6orf89, ABHD14B, GORASP1, DCP1A, UNC93B1, CGRRF1, RIMKLB,
CTXN1, KLHL42, STK32C, GKN1, HAGHL, EED, SLC41A1, BTRC, THSD8, POTEF, ADGRD1, SEC14L2, DEDD, RTN4RL2, MAB21L4, GMPPA, NUDT21, PHGDH, BLM, SOX9, FZD5, NSMF, KRT81, XPNPEP3, C8orf76,
ELMOD3, TIGD5, COG8, HMGXB4, RIPK1, STAM2, UBASH3B, ZNF787, GTF2H4, MRPS9, NDUFV1, KAZN, BAZ2A, CAPNS1, FAM204A, TEFM, ENDOD1, RGS9BP, TFCP2, ISCA2, PAFAH1B1, CLSPN, ADGRB1, USP34, ANLN,
BCL9L, INO80, SIRAL1, MOV10, POMP, TCF7L2, UACA, DDIT4, SGCE, VPS28, AAK1, ARHGEF18, GET4, ACACA, NEK6, ARHGEF10, SLC7A6OS, IGFBP4, KNSTRN, ERH, EIF2D, SUGP1, NDUFS4, DAB2, CERS4,
DHX16, GUSB, SYT12, FYN, CDYL, HOXA7, ARC, NDUFA10, SENP1, PRC1, SLC39A13, COQ8B, NCOA4, BCAS2, TUB, APBB1, KLC3, SPC24, ALAS1, MOSMO, BTF3L4, ZNF496, TMOD3, SCARB2, DHX35,
IDH3G, ARFGAP2, TBC1D5, FAM110A, UBE2D2, SNX24, NDUFB11, AKR1A1, AMMECR1L, SIRT3, DMTN, RPL36A-HNRNPH2, SNRNP70, IL11RA, STRA6, RNPEPL1, FBXL12, WIZ, TRAPPC6A, FGFRL1, DBT, ZNF133, ZNF7, TRABD, OGA,
RNASEH2A, CREB1, C19orf12, TEX261, DNAJC4, KHK, ZCCHC10, AFMID, MOB3C, CCDC107, OPA3, ZNF48, C1orf216, SLC4A2, IFNAR1, IMP4, CALM1, PFAS, OSMR, LSM6, UFM1, C1orf174, NLK, RSPRY1, VLDLR,
UBE2Q2, VTI1B, NKTR, RPL19, ARAP3, UBA1, CUL2, WNT5B, PHKG2, SUDS3, PUSL1, SLC71A2, SERP1, SH3BP5, STAB1, PMEPA1, BMP7, BRICD5, DDX23, ANXA10, RNASE3, MZT1, RPS4X, SACK1H, CDC20,
ABCB9, KCTD10, PARVG, CCDC51, NNMT, CRY2, ZDHHC6, RPN1, PRCP, ITM2C, WAPL, WASHC2C, SLC25A23, ZC3H3, DHRSX, DOCK5, VEGFA, GOLPH3L, NXPE3, CNOT3, WDR1, JMJD4, IL31RA, NAIF1, IMMP2L,
SCRN2, SETD3, EBI3, EPOR, AGO1, TSLIG3B, COA5, FITM2, CGB8, C1QTNF12, DUSP18, WDR26, DGKD, NIP7, PGM1, PDP2, SCAMP3, KAT6A, FAM171A1, ZMPSTE24, LAMTOR1, ITPKC, MAP3K3, SRP19, ENY2,
AOX1, MLXIP, HSP90B1, SLC29A3, RRP8, KDM2B, ZBED11, SMIM26, GPR107, BPTF, FBXO28, TOR2A, RNPEP, PLSCR3, SPG21, STX8, MAPK12, KBTBD2, DNAJB1, VPS53, PSMG3, PLA2G12A, HDHD2, CALM3, APTX,
TSKU, BTBD3, GPATCH8, ANKRD13A, SEC14L3, CTDP1, MAN1A2, NOL7, HMCES, SIAH2, TRIM41, SNX5, PEAK1, ZDHHC8, DEK, SKI, HAUS2, RECK, RPF1, CDK5RAP2, GLCE, ZKSCAN1, MIER2, MAP4K2, GSDMD,
SPNS1, HOMER3, DUT, RNF213, TBCC, PSMB1, ITGB3BP, PPP5C, TINAGL1, CDC6, PRDM2, TMEM230, SCAF11, BBX, PCNX1, TBCCD1, CTR9, ATXN1L, CHCHD5, ACSF3, ZNF480, NOP9, ECM1, ZNF528, KCNH2,
POGK, URB2, ZFP36L2, ATG4D, FAM120B, CD46, TBC1D25, ATG10, PGRMC2, ITPA, MT1H, ECD, MCMBP, ARHGEF26, RAP2B, CYLD, RPS6KA3, OST4, GLTP, LCOR, APOBEC3B, GMNN, CGB3, MAST4, TRNT1,
ANAPC13, NAT8, RRS1, IFNAR2, SOCS4, LSM8, PIGM, CHSY1, FNDC3B, PBDC1, CIRBP, ZNF394, GFM2, SF3B4, CDK10, AGPAT5, TCAIM, MTFMT, ZNF358, DUSP11, VAMP8, WARS2, HOOK2, QSOX1, SLC25A37,
TMEM158, CREBL2, RALY, SLC48A1, PARVB, NFRKB, TPM3, ERRFI1, COX6B1, TP53INP1, ILDR2, NOP58, HYAL2, EXOC3, CYB561A3, WNT5A, PLXNB1, MKLN1, METTL21A, VPS8, CCN2, SQLE, RBMX, WDFY1, SELENOO,
ASIC1, KIF13A, TYRO3, HOXC10, AQR, ATP6V1B2, MAP3K7, SLC67A2, ADAM15, TMEM33, AP4B1, SNX1, RRP12, SUMO1, ALS2, PRR14L, LAPTM4A, ELOB, TRIM39, YTHDF2, CPPED1, ANKFY1, TMEM243, ATP8B3, ZNF260,
IGFBP5, CRMP1, ARHGAP1, NCKAP5L, C6orf120, C1QBP, PWWP3A, IDE, DTX3, CTNNA1, AP5Z1, CNOT10, CAPN5, VPS35, PSMD12, HMGN1, SLF2, PSMD10, CPNE2, KLHL36, CHID1, S100A2, EEPD1, ARMC6, GNA11,
TIMM10B, USP42, PHTF1, CCT3, ING5, RIN3, MLH1, MED20, ZFAND2A, TMEM223, RBM3, RARS2, NDN, BCAP31, CDR2, LPP, SFXN1, SPOP, BLOC1S5, RPS17, TIMM23, RBM12, TPCN1, CACNB1, MSX1,
TLR4, RTRAF, RAB43, LDOC1, SRPX, HEATR6, ATP6V1A, ZMYM4, STAU2, SP100, TMEM80, QSER1, CIAO3, FAM219B, PDGFA, SMAP1, MBD1, COL13A1, ATG2A, HERPUD2, GTF2F2, DOCK1, TMEM9B, CSDC2, SIK3,
MMAB, SEC23B, NCOR1, NAA10, THAP4, NDUFB5, SGO1, ASTN2, MBNL1, ATAT1, ZIM3, MECR, SFR1, NXT1, BUB1, TMEM109, FBXW11, DIS3L2, IQSEC1, ELP3, DHRS11, FANCF, DIP2B, ZNF74, ALDH18A1,
DYNLT3, DIPK1A, NOP53, MRPL40, C11orf98, AKIP1, CIZ1, PPDPF, CD82, DGUOK, MB21D2, MYADM, KIF3C, BRD8, GGPS1, USP20, ALDH3B1, RAB5IF, C6orf62, OPLAH, HAPLN3, CADM4, DDAH2, RAB6B, SNRPD3,
ALDH9A1, CDC42SE2, PRMT7, GABARAPL2, C5orf24, SH2B1, HEG1, PA2G4, CWC27, MAGEB2, KCNK1, GCFC2, GATAD2A, SLC29A4, ST20-MTHFS, TMX4, EDEM1, JADE2, DTL, REV1, SLU7, MAGED4, SNAPC3, CDCA7L, ZC3H15,
EIF2B1, MAGEA4, SLC7A11, ANKRD39, ZNF473, MAN2A2, VPS26C, CYB561D1, POLR3A, STAT3, HNRNPH3, CENPW, FKBP15, FARP1, TSLIG3C, ATXN2, PPP3CB, AGAP3, TECPR1, PLEC, TOP2B, YIF1A, USP30, FEZ2, MVB12B,
EXOSC3, PAPSS2, YPEL1, ZSCAN9, DLAT, ARCN1, NUP85, CIAO1, TPCN2, TADA3, E2F2, SLC35C1, PILRA, EGFL8, VAMP3, ZRANB2, RNF139, AKIRIN2, MKI67, RYK, KPNA3, IFNGR2, ARMH3, RABEP1, APBA3,
SLC25A29, RPS19BP1, NANOS1, ANKRD52, PEX2, ZC3H18, TMED5, LSMEM2, COQ5, HGH1, SMG1, FAHD1, FAM241B, SLC35F2, AGPAT1, SLC6A6, LMTK2, CCL3L1, KDM5C, DCUN1D1, SLC30A6, USP3, RANBP10, BOLA1, SLC12A5,
ACADS, FLNC, WNT11, COPS7A, ARHGAP29, PSMB6, KMT5A, MECP2, LARP4, PCYOX1, CTCF, ADGRL1, SLC16A1, SH2B3, ISG20L2, SPATA2L, CC2D1A, EZR, STX1A, CCT6A, MRI1, PRRC2C, KLHL12, ABAT, SOCS1,
BAK1, TSLIG1, BORCS7, RBMS2, CROT, LAPTM4B, NR2F6, MRPL35, C11orf24, LMBR1, TBC1D24, PEX26, SRR, GNAI2, BCKDHA, EXOC5, ACO1, USP32, MROH1, ZSCAN32, AKT1S1, CBX8, POLD3, CCL26, AK4,
POLM, CMTM6, PSMD4, NFKBIL1, CFAP20, NUP50, PIGX, LMNB1, RIN1, ATP5F1A, MBD4, DRG2, RARRES2, MPHOSPH10, NOAZFP, CCDC47, PGP, PLEKHO2, ERLIN2, TMEM63A, ASAP3, MTA3, STK10, CBR1, NCBP2,
TMEM8B, EIF1B, SURF1, BORCS8, RIOX2, CCDC106, HPS4, BICRA, HOXC11, THTPA, ARPP19, LANCL1, EPN2, ZNF12, SLC35A5, STMN3, ERBB2, TLE2, ZNF672, CPNE3, ATG13, CDK5R1, MDM2, MXD3, WDR48,
SRI, YWHAH, DDX19B, MED7, PIM3, PCYT2, ZNF592, GTF3C5, TPRG1L, APPL1, GPR161, HSH2D, ZNF704, SLC39A1, CAMK1D, HYLS1, KDM4A, OGDHL, SRSF8, COA7, CUL9, WFDC3, S100A11, DYSF, AJUBA,
CDC16, CCDC117, GMCL1, RDH13, TGM2, NUCB1, RSF1, UPF3A, PGPEP1, HSD17B11, COL1A1, KRT14, HMGB2, RNFT2, ORAI3, ICAM3, RAC2, PHLPP1, B9D1, NUMBL, APOL1, HMX2, NEDD4, ORMDL1, HIPK1,
PAPOLA, RRBP1, BNC2, KANSL2, TMEM203, TSEN34, P3H2, SCAF1, C17orf58, AASDHPPT, SIRAL2, CENPP, AGAP6, ZNF662, DDI2, C6orf47, MESP1, UBE2J2, LRRC20, GALNT2, COG2, CDK13, NDUFB2, PRKAR1A, CPSF3,
RAB11FIP3, CSE1L, MVD, VEGFB, ZNF514, SCO1, C14orf132, NR4A1, NPR2, PSTPIP2, SLC35F6, DVL3, CLDND2, DHDDS, INPP4B, ABHD12, SRPX2, EPS8L2, PIK3IP1, SECISBP2, NUDT16, PNISR, BAIAP2, KISS1, SRSF9,
DDX3X, RPL15, METAP1, LIN37, SFXN4, SRD5A1, JADE1, SGCB, ZBTB24, REXO5, JOSD2, SFT2D3, MEX3D, BORCS6, ZXDC, XRRA1, EPN1, PTTG1, FAU, CHRNB1, ANKH, BEAN1, WDR83OS, TBL1XR1, ATP5PF,
ACAD8, PRAF2, OSGIN1, RBBP8, HSPE1, BNIP3L, MAIP1, PLEKHM1, RIC8B, CLTB, ZNF276, EPM2AIP1, TCTA, MTMR3, SPTB, TRMT61A, MLF1, PSEN2, MRPL12, MDFIC, PEX19, PSMB4, EPDR1, DHRS1, KRT7,
SOD1, KRT18, ARHGAP17, SLC20A1, RPL29, RINT1, CMC4, EPS15, ZFPM1, FUCA1, SON, RNF4, RTCA, PHC1, ANKIB1, LYSMD2, CSNK1G2, TRIM14, GABBR1, CPSF1, TTC17, USP48, UNC13B, MPP2, FLNA,
UTP25, CDKN1C, SUN3, CTF1, PHLDA3, TMEM167B, ACTR8, CANX, NOB1, XPOT, SCAP, CENPL, ADORA1, POLGARF, JPT2, NPHP4, NIPSNAP1, ASMTL, KCTD21, EPS15L1, CALD1, PIP5K1C, ZNF766, GDAP2, HIP1,
SLC7A1, OCIAD1, GSE1, PES1, RCL1, RALGAPB, ARSI, NME6, PHLDA1, CEP72, MRS2, MSN, RAD51D, PDCD10, BAHD1, MRTFB, OTUB1, MNT, MRPL34, SIDT2, C3orf18, SEMA4C, DTD2, ROGDI, PDHX,
DHRS13, CPT2, AP1S1, SPTLC2, CRYGS, SUSD6, TRNAU1AP, PCGF5, SELENON, ELK4, DCUN1D4, RABL3, STK4, FARS2, STK17B, MAFG, CCND2, POLR1E, CNN2, EPB41, MFAP3L, TMEM39A, KYAT1, MSH6, ABHD10,
CCDC9B, CARHSP1, POU2F1, PPT1, SLC39A4, ZBTB45, RIMS3, CCNQ, COQ8A, TXN2, ANXA5, SYF2, GAPVD1, VCL, FANCD2, EID2B, NACC1, ACSL1, SEC23IP, CCDC28B, ZNF134, NFYA, NACC2, FBXL3, PDE2A,
FLT3LG, HECTD4, PSD3, TENT4A, NIPAL3, RUNDC1, ZSWIM7, SEPTIN5, MED4, SHROOM1, DDB2, CCNYL1, ALG3, MAN2B1, NOL11, ITPRIPL2, EMD, ATXN7L3B, USP13, FAR1, ALDH1B1, GAA, NFASC, SLC9D1, SYCE1,
CLIP1, E2F7, SRPRA, ALDH1L1, TMEM231, PIGO, USP46, DDX6, UFC1, NUP43, AAMP, RAP1A, CEP95, NDUFB1, PMF1-BGLAP, GRID1, CPSF4, PDPK1, RFC4, NMNAT1, ATP5MC2, ZNF250, RAVER1, B4GAT1, CHEK1,
PLEKHG4B, GTF2IRD2B, B4GALT7, SNRNP35, ZNF814, TREX2, MAN2C1, NDUFS6, ATP5MC3, STX18, CRABP2, SEMA4D, RBM14-RBM4, BSDC1, MAP2K1, MRPL33, CAVIN1, DNAJC10, MRPL21, IQCB1, ZNF251, RNF144A, MBD5, SEMA6B, MYO18B,
NACA, KLHL25, EMC6, AP2S1, PSPH, MARCO, PRCC, C19orf25, PITHD1, COX17, ACSF2, MYO5B, TMEM200C, LAMA5, MVK, TNRC6A, NFATC1, NUDCD1, EFR3B, PSMD9, SLK, STRBP, UXT, ZBED5, NCOA1,
MSLN, SERTAD2, STK36, NCBP3, PFKFB4, MAPK8IP1, GSTM4, MAPK7, KIAA1217, YKT6, ZYX, CCDC25, RPL11, ABITRAM, LLGL1, MSRB1, SNX8, PTPRU, CEMIP2, PBRM1, MPP7, ZNF511, LAS1L, AFAP1L1, SLC25A36,
CSNK1A1, AARS2, NFKBID, NEU3, RELL1, SENP6, DCTPP1, SMURF2, TTC39C, ARID1A, COX6A1, IGFBPL1, ILRUN, FOLR2, NSA2, RAB32, CYB5A, BORCS5, KHDC1, PHF20L1, PCLAF, IFT54, KHSRP, PPP2R1B, PFDN6,
SMAD7, MALT1, TNK2, TSR3, PDF, SERINC2, SNX18, POLR3K, CCDC124, BBS7, CRIM1, ICE2, MTSS2, COL12A1, DEPDC5, BTG2, CLDN4, SLC67A1, DGKZ, CEP250, ERV3-1, ALCAM, DNM1L, ENTPD5, CRTC3,
YIPF2, UQCRQ, NPLOC4, MTFR2, TMEM205, ZNF821, CEP170B, ZCWPW1, CYTL1, GIT2, PPP2R2D, MRPS15, NUDT3, FAM229A, CYB5R5, MRPS18A, LAMC3, ANKRD23, RFXANK, PDIA5, SNAPC4, OSBPL2, ELMO3, BBS4, PHRF1,
FCF1, ANO6, MED13, GEMIN5, ZDHHC14, ZNF518B, P4HB, PTBP3, RAB2B, ARHGAP31, ABCB7, CTNNBL1, FOXS1, ABHD5, ZXDB, SESN3, COX7B, MMP19, WWC2, SPIRE2, MMP23B, CRTC2, S100A3, HSPB2, FOXF2,
AKTIP, NCAM1, ZNRF2, SPCS3, URGCP, NOL4L, MAP3K14, PSMB8, MYO1E, CUTC, TMEM41B, FYCO1, TICAM1, MRPS18C, PPCDC, CPE, MAP7D3, PODNL1, SAP30L, FASTKD2, LOXL1, TACO1, LMAN1, TIMM21, CAP1,
PITRM1, NECTIN2, CALN1, GLMP, GTPBP2, CTU1, GNA13, C11orf96, ALG14, DNM1, DLC1, GLRX, SPATA2, COPS9, TOMM7, MIEN1, NBPF15, MOAP1, SRP68, NCOR2, S100A13, ZMIZ2, SHC2, NLE1, CTDNEP1,
SNRNP27, NSD1, MOCS1, PCOLCE, IGF1R, CNOT6, OGFR, GTF2H2, TMEM255A, DFFA, NDUFA1, SLC25A21, ADAMTSL5, VCP, NEDD8-MDP1, YWHAE, DLG5, RAB26, DDHD2, EXOC7, ITGB1, AKAP9, VIRMA, ADAM12, KATNAL1,
TRAM2, ZDHHC24, RGL2, FARP2, NDUFB4, HINFP, ODF2, UNC13D, DGAT1, TP53INP2, ETS2, CCNA2, RHBDL3, WASHC5, SUMF2, EGFLAM, TAF6L, DIAPH3, EIF3H, CNEP1R1, TMEM225B, SYTL3, TCEAL6, ETS1, CAMKK2,
LDHD, TMX2, KLHDC2, FOXRED2, PBXIP1, PPP2R3B, ZNF75A, GPR39, SYNC, IER5L, PNPLA4, NANOS3, B4GALT1, PCNT, CADM1, ATP6V0D1, INPP1, GSTP1, WDR24, HTATSF1, C19orf44, NUFIP2, DTX3L, COL8A1, ZNF317,
FAM217B, TOB2, SREBF1, PMS2, FRYL, ALKBH7, OAF, STK16, ACAP3, RHOT1, NIT1, IKBKB, CNOT8, CRLF3, PICALM, STXBP1, CACTIN, CENPT, SARNP, ST3GAL5, PSMB9, SACS, DPM2, TMEM92, GMEB1,
MRPL17, SMIM8, EIF4E, EGLN2, TRAPPC2, ZNF248, NCAPH2, CUL3, MSL1, CHEK2, MAML1, SLC25A3, MOB3A, RUSC2, DLK2, EFNA1, EEF1G, TNIP1, ISG20, EPC2, ABL1, PLAC9, RUVBL1, ARPC2, NFKB1,
HUNK, MOGAT2, TCHP, PHKB, TMEM106C, POFUT4, ZNF530, ADNP, YIPF4, INTS3, DIP2A, PREB, SDHA, AURKB, FAM3A, DIS3L, ANGEL2, SOAT2, ITPR3, HSPD1, KRT75, TRPC4AP, ZFP62, ORMDL3, TMEM50B,
REEP4, STIP1, RAB40B, RPS8, GSTZ1, COX4I1, SLC44A1, SH3PXD2B, YAF2, PBK, SIVA1, GHDC, YTHDC1, COL27A1, TENM3, ENDOV, RBPMS2, MRPS11, RANBP17, ZNF275, UBTF, C1orf159, MYCBP2, OSGIN2, HMG20A,
ARRB2, BIRC6, INSIG2, MICAL3, TM9SF1, TLCD3A, LYN, DAB2IP, HAT1, RRP1B, AGAP4, CHRD, CALCOCO1, TMEM123, TMEM271, TAF6, UBOX5, UBA3, PRSS2, ESD, ALG8, COMMD2, ST6GALNAC4, TUBGCP5, FBXW7,
VPS39, CIAO2B, CHMP4B, PPARG, ALG12, WAC, MAOA, CROCC, HELZ2, TRAFD1, ZNF593, BRD4, NUDT8, EPB41L4B, ADORA2A, E2F6, CBX7, CD99L2, TMPRSS4, SEC63, EFCAB14, LIMD2, RNF170, AQP11, GRINA,
CTSD, B3GALT6, AIF1L, COLEC12, LCMT2, AMBRA1, DOCK7, PAQR3, FBL, SCAMP5, HIPK2, RPL10A, CDK18, AUTS2, LRP8, ITGB4, CD2BP2, MAFA, PET117, CREBZF, ZC3HC1, ETFA, VANGL1, STK39, NUP155,
SYNJ2BP-COX16, MCCC2, SPC25, FAABTP, RFX5, MON1A, FAF1, CAMK2D, USF2, TMEM69, NDUFAB1, ID2, MPPE1, RPLP1, THOC3, OGDH, ORAI1, EMB, CUTA, DCAF4, CORO1C, CNOT7, PACS1, MC1R, TGFB2,
FXR2, MYL9, PTPN11, R3HCC1L, CD59, ADNP2, NR2F2, NUP98, NIFK, MYOM2, SLC23A1, RPS6KA4, SRRM5, IGHMBP2, MOXD1, BCLAF1, ITGB1BP1, CALML4, MED26, UBXN4, RFK, NME1, CARNMT1, CRELD2, PRXL2C,
LRRC45, RPL12, RPS7, DOC2A, CALM2, ZNF827, ATP6V1D, RNF2, CHD6, BMP4, NIT2, INCENP, SEPTIN6, WDR18, SH3BP2, ITGBL1, TMCC2, ITFG1, CALB2, NAGK, MAF, IFFO1, GNB1L, ACKR3, UBE2E1
